Organism: Homo sapiens
Source: Harmonizome dataset Tahoe Therapeutics Tahoe 100M Perturbation Atlas
Set type: drug perturbation
Association: gene-drug perturbation associations by differential expression of gene following drug perturbation
Measurement: gene expression by RNA-seq

Increased expression (100):
APOB, C3, FNDC3B, HSP90AB1, MDM2, MAP4K4, FBF1, AFDN, ELL2, JMJD1C, PSME4, SESTD1, ROBO1, FHIP1A, A2M, RBM39, TF, TXNRD1, TNFAIP3, SPTBN1, ZFAND3, HSPD1, HSP90AA1, SOD2, GOLGA4,
INSIG2, EEF2, AHSG, DYRK1A, MLLT10, MYO1B, NRIP1, RBPJ, VPS54, PTPN12, SERPINA1, TOP1, PUM2, DTNA, EML4, RALGAPA2, AHR, TBL1XR1, MYH9, KMT2C, MAP3K2, BIRC6, SOS1, MRTFA, RPL3,
PCBP2, RNF19A, ACTR3, RTN4, CRY1, ITPR2, CCNY, PTK2, GRK3, PICALM, PTBP3, ZNF292, ARHGAP9, RICTOR, BCLAF1, RAB6A, UBR5, YAP1, EEF1A1, MED13L, DSTN, VEGFA, ANKRD10, DNAJB1, NPM1,
ACSL3, HSPH1, USP3, LRRC1, LRRTM4, MEMO1, PABPC1, PPP6R3, SNX9, EPB41L2, NUP58, EIF4B, HNRNPA1, WDR45B, SCAF8, CUL3, QKI, FCHSD2, GPAM, CCNL1, KIF1B, NAMPT, USP47, GPBP1, ABI1

Decreased expression (100):
MT2A, AKAP12, EHBP1, GPC6, ITGA2, TPT1, IGF2, PLCB1, SLC38A2, NPAS2, TIMP1, MAML2, RPLP1, SAMD4A, ATXN1, FRMD5, ASPH, ZBTB20, RNF213, FN1, IGFBP1, GBE1, PDLIM5, FAM107B, GMDS,
TMSB10, RPL26, STAT1, MAGI2, PITPNC1, DST, RIGI, RPL37A, CHST15, RPS19, PDGFB, INTS6, RPS24, VCL, MARCKS, PTCHD4, RERE, ATP10A, RPL11, LOC112694756, DCBLD2, EXT1, PLOD2, RPS27A, FTL,
RPLP2, PEG3, GK, PARP14, H1-0, RPL23, RPS21, SPSB1, RPL32, ANKRD1, GAPDH, EIF4G3, DSPP, SLC2A3, ACTG1, KIAA1217, PLXDC2, DHRS2, ROCK2, TBC1D22A, DOCK4, RAD51B, RPS12, RPL38, IMMP2L,
TIMP2, DNAH17, ZMYND8, HPCAL1, RPL12, MYO1E, HDAC4, AHNAK, CRIM1, APOC1, IRF2BP2, MT1X, EGR1, SLC9A1, TNFSF14, RPS6, EEPD1, PTPRK, RPL37, MALRD1, AGO2, SOX4, TXNIP, EIF2AK2, IER3

Set: Sildenafil_HepG2/C3A
Sildenafil perturbation in HepG2/C3A cell line (Tahoe Therapeutics)
